Organism: Homo sapiens
Source: Enrichr library RummaGEO DrugPerturbations 2025
Set type: genes differentially expressed after treatment with a drug or compound
Resource: https://rummageo.com/

Up-regulated or higher (1262):
A4GNT AADAC ABCA3 ABCA7 ABCB6 ABCC1 ABCC2 ABCC3 ABCC4 ABCC8 ABCG2 ABI2 ABLIM1 ACACA ACBD4 ACOT2 ACSL3 ACSM3 ACSS1 ACSS2 ACTA2 ACTG1 ACTMAP ACTN4 ADA
ADAM23 ADAP1 ADD2 ADGRB1 ADGRG6 ADGRL1 ADGRL3 ADPRHL1 ADPRM ADRA1D ADRA2C ADSS1 AEN AFAP1 AGFG1 AGMAT AGR2 AHCYL2 AK3 AK7 AKAP12 AKIP1 AKR1B10 AKR1B15 AKR1C1
AKR1C2 AKR1C3 AKR1C4 AKR1E2 AKT2 AKT3 ALDH16A1 ALDH1A1 ALDH2 ALDH3A1 ALDH3A2 ALDH3B1 ALDH5A1 ALX1 AMACR AMIGO1 AMZ2 ANKAR ANKRA2 ANKRD22 ANKRD27 ANKRD9 ANTXR1 ANXA10 ANXA4
ANXA8L1 AOPEP AP2A2 AP3B1 AP3S2 APBA2 APBB1 APLP1 APOC1 AREG ARFGEF3 ARHGAP17 ARHGAP24 ARHGAP44 ARHGDIG ARHGEF28 ARL15 ARL2 ARL5B ARNT2 ARPP19 ARRB2 ARSG ARX ASIC1
ASPDH ASRGL1 ATAD1 ATG101 ATIC ATP1A3 ATP2A2 ATP2A3 ATP6V0A1 ATP6V0E2 ATP7A ATP8B4 ATP9A ATRNL1 ATXN10 ATXN2 AVPI1 B3GNT3 B4GALT4 BAIAP2L1 BAIAP2L2 BAX BCAM BCAS3 BCAT2
BCHE BIRC3 BLOC1S2 BLTP3B BMERB1 BMP6 BMP7 BOLA1 BOLA2-SMG1P6 BRSK1 BTBD1 BTN3A3 BUD23 C14orf93 C19orf33 C19orf81 C1orf21 C1orf53 C1orf56 C1R C1RL C1S C20orf96 C2CD3 C4BPA
C5 C5AR1 C6orf132 C9orf85 CA12 CACNA1G CACNA1H CACNG4 CACNG6 CACNG7 CADM4 CADPS2 CALM2 CAMK2D CAMK2G CAMKMT CAMSAP3 CAPN12 CAPN5 CAPNS1 CATSPERG CAVIN2 CBX4 CBX8 CC2D2A
CCDC106 CCDC25 CCDC69 CCDC97 CCND3 CCNDBP1 CCT3 CCT4 CD37 CD46 CD55 CD9 CDA CDC42SE1 CDH23 CDH24 CDK8 CDPF1 CEACAM6 CEACAM7 CELF5 CELSR3 CENPV CENPX CEP20
CERS1 CERS4 CERS6 CFAP68 CFAP73 CFH CFL2 CGREF1 CHCHD10 CHFR CHGB CHMP1B CHMP2B CHN1 CHORDC1 CHST7 CIDEC CIRSR CITED4 CKMT1A CKMT1B CLASRP CLDN2 CLDN23 CLDND2
CLPB CLTB CLU CNKSR2 CNNM1 CNTN1 CNTNAP3 CNTNAP3B CNTNAP3C COA6 COCH COL26A1 COL4A3 COL4A4 COL4A5 COL4A6 COL5A1 COL5A2 COPS2 CORO2A COX6B1 CPEB4 CPLX2 CPNE1 CPNE4
CPNE7 CPT1A CRACD CREG1 CRH CRISPLD1 CS CSGALNACT1 CSGALNACT2 CSRP1 CST1 CTNND2 CUL4B CUZD1 CWC27 CYB5A CYB5B CYBRD1 CYFIP2 CYP24A1 CYP2F1 CYP2S1 CYP39A1 CYP4F11 CYP4F12
CYP4F3 CYSTM1 DAPK2 DBNDD1 DBNDD2 DCST2 DCTD DCTN2 DDB2 DDRGK1 DDX50 DDX59 DECR2 DEDD2 DELE1 DEPDC7 DHX40 DIMT1 DIPK1B DIRAS1 DKK1 DKKL1 DLGAP3 DLL3 DLX5
DNAJA3 DNAJB1 DNAJC12 DNAJC22 DNM1 DOCK9 DOK4 DOLPP1 DPEP1 DRD1 DSPP DSTN DTNB DTX3 DUSP12 DUSP5 DUSP8 EBF1 EBF4 ECH1 ECHDC3 EDA2R EDN1 EDN2 EFL1
EGFL7 EGLN2 EHF EIF2A EIF3K EIF3M ELF3 ELOVL2 ELOVL7 EMB EML2 EMP1 EMP3 ENTREP2 EOMES EPB41L5 EPHA10 EPHA5 EPHA6 EPHB4 EPHX1 EPHX2 EPS8 ERBB3 ERC2
ERCC1 ERLN ERN1 ERO1B ESAM ESD ESRRA ETF1 ETFB ETNK1 ETV2 ETV4 EVA1C EVL EVPL EXOC3L4 EYA2 EYA4 EZR F2R F2RL2 F8 FA2H FAM177A1 FAM24B
FAM89A FAT3 FBL FBLIM1 FBLN1 FBN2 FBXL16 FBXO22 FBXO46 FCGBP FCGRT FCHO1 FDXR FES FGA FGD6 FGL1 FLRT2 FLT4 FN3KRP FOXA1 FOXA3 FOXD3 FOXE1 FOXF2
FOXN2 FRAS1 FRK FRMD3 FST FSTL4 FTCDNL1 FUOM FUZ FYB1 FZD9 FZR1 GAA GABRA3 GABRA5 GABRB3 GABRE GALC GALM GALNT15 GALNT5 GATA2 GATAD2B GDNF GHDC
GIPC1 GKAP1 GKN1 GKN2 GLB1L2 GLCE GLDC GLI1 GLIS3 GLP2R GLTPD2 GNAI1 GNAL GNPDA1 GOT2 GPATCH1 GPCPD1 GPD1 GPD2 GPHN GPR20 GPR27 GPX2 GRAMD1B GRB14
GRB7 GRHPR GSPT2 GSTP1 GTF2F2 GULP1 H1-0 H3-3B HACD2 HACD3 HAGH HAP1 HBQ1 HCN2 HDDC2 HDDC3 HES4 HES7 HEXIM1 HEY2 HEYL HHEX HHIPL2 HINT2 HIP1
HLF HMGA1 HMGCLL1 HMX1 HNF1A HNRNPDL HNRNPL HNRNPLL HORMAD1 HOXC13 HPGD HR HSD17B12 HSD17B14 HSD17B4 HSD17B8 HSPA1A HSPA1B HSPA6 HSPA8 HSPD1 HTR1D HTR6 HYAL2 HYKK
IDH1 IER5 IER5L IGF1R IGF2BP1 IGFBP2 IGFBP4 IGSF11 IGSF9B IL18 IMMT INO80C INPP1 INSL4 INSR INTS15 IPO7 IQGAP2 IRGQ IRX2 ISCU ISG15 ISG20 ISL2 ITGA10
ITGAM ITGB4 ITPRID2 ITSN2 JADE3 JAK3 JAKMIP3 JUND JUP KAZALD1 KCNC3 KCNF1 KCNG1 KCNG3 KCNH3 KCNJ11 KCNK1 KCNK5 KCNN2 KCNN4 KCTD13 KCTD15 KDM6A KGD4 KHK
KIAA0319 KIAA1549L KIF16B KIF21B KIF3C KLF5 KLRG2 KMT2B KMT5C KPTN KRT18 KRT7 KRT8 KRT80 KRT81 KRT85 KRTAP4-1 KYAT1 KYNU LACTB LAD1 LAGE3 LAMA5 LARGE2 LCN12
LDB2 LDHB LDLR LDLRAD3 LENG1 LENG9 LGALS9C LGALSL LGR6 LGSN LHFPL3 LHX2 LIMCH1 LIN28B LIN7A LIN7B LIPH LLGL2 LMF1 LMTK3 LONRF2 LPGAT1 LRFN1 LRFN4 LRP1B
LRP3 LRPPRC LRRC28 LRRC3 LRRC4B LRRC71 LRRC8A LRRK2 LRRN2 LSAMP LSM12 LYPD1 LYRM9 LYSMD2 MACROH2A2 MALL MAML3 MAN2A2 MAOA MAP1LC3A MAP2K5 MAP2K6 MAP3K12 MAP3K15 MAP3K20
MAPK6 MAPT MARCHF2 MARCHF4 MARK2 MARVELD2 MATR3 MB MBD4 MBD6 MCTS1 MDM2 MED12L MED29 MEIOC MEIS3 MEMO1 MERTK MEST METAP2 METTL5 MFF MFSD6 MGAT5B MGMT
MGST1 MGST2 MIEN1 MIF4GD MISP MLKL MLLT11 MLPH MLXIPL MMP1 MORC4 MPP2 MRPL30 MRPL58 MRPS26 MRPS27 MRPS34 MRPS35 MRRF MSH3 MSI2 MSL3B MSX2 MTA3 MTARC2
MTHFD1L MTHFD2 MTUS1 MUC13 MUC2 MUC3B MUC5AC MUSK MYADM MYEOV MYG1 MYH14 MYO15B MYO18A MYO5C MYOCD MYPOP MYRF NAA10 NACA NALF1 NALF2 NAMPT NAP1L1 NAPSA
NAT14 NAXE NBEA NDFIP2 NDUFA2 NDUFAB1 NDUFAF2 NDUFAF8 NDUFS2 NEBL NEK9 NEO1 NFAT5 NFATC1 NFE2L2 NFKBIB NFU1 NGEF NGRN NHEJ1 NHERF2 NINJ1 NIPAL4 NKAP NKRF
NKX2-8 NLN NLRP2 NME1 NME3 NME4 NOTCH3 NOVA1 NOVA2 NPAS1 NPAS2 NPEPL1 NPHS1 NPTX1 NPY4R2 NQO1 NR4A1 NR4A2 NR4A3 NR5A2 NRCAM NRG1 NRXN3 NSA2 NT5C
NTN5 NTRK3 NTSR1 NUDT15 NUDT17 NUDT18 NUP210 NUP62CL NYAP1 OAS1 OAS3 OBSCN OCLN OCRL OLA1 OLFM2 OMP OR4Q3 OR52E4 ORAI1 ORMDL2 OSBP2 OSBPL1A OVCA2 P2RY1
P4HA3 P4HTM PACC1 PAF1 PAFAH1B3 PALD1 PALM PAM16 PAPPA PAQR5 PARD3B PARM1 PATZ1 PAX7 PBX1 PCDH12 PCDH20 PCDH9 PCDHA11 PCDHA12 PCDHA3 PCDHA5 PCDHAC2 PCDHGA7 PCNX2
PCSK1N PCSK6 PDCD2L PDCD5 PDE3A PDE4B PDE4D PDE8A PDE9A PDGFD PDK4 PDLIM5 PDZD4 PECR PELI2 PEPD PERP PEX16 PFDN4 PGAP4 PGRMC1 PHF21B PHGDH PHLDA1 PHLDA3
PHYHIPL PI4K2A PIGB PIGH PIKFYVE PIR PITPNM1 PKP2 PKP3 PLA2G4A PLAA PLAAT3 PLCB1 PLCD3 PLD3 PLD5 PLEKHH2 PLEKHO2 PLK3 PLPP1 PLPP2 PLPPR3 PLS1 PLSCR1 PLSCR4
PM20D1 POC1B POF1B POLR2I POMZP3 PON2 PON3 POPDC3 POTEC POU4F1 PPCS PPFIBP2 PPM1D PPM1G PPME1 PPP1R14A PPP2R2C PPP5C PQBP1 PRAF2 PRDM6 PRKAB1 PRKAR1A PRKCG PROS1
PRPF40B PRR15 PRSS12 PRTG PSMB6 PTEN PTGES2 PTGES3 PTGR1 PTGS2 PTK2B PTP4A3 PTPN6 PTPN9 PTPRQ PWWP2B QPCT RAB10 RAB11A RAB15 RAB17 RAB26 RAB31 RAB3D RAB3IL1
RAB3IP RAB40B RAB4B RABGAP1L RABL3 RADIL RALGPS1 RAN RAP1GAP RAP2C RASA4 RASGEF1A RASSF2 RAVER2 RBFOX3 RBM11 RBM20 RBM43 RBPMS2 RCBTB1 RCCD1 RCOR2 RDH11 REEP2 REM2
REXO2 RFK RGCC RHBDD2 RHOF RHOG RHOU RHOV RHPN2 RMP64 RNASEH2B RNF13 RNF135 RNF145 RNF43 RPH3A RPL17-C18orf32 RPL36AL RPL39L RPP25L RPS27L RRM2B RSL24D1 RSPH1 RSPO3
RUNX3 RWDD2B RXYLT1 S100A3 S100A4 S100P SACK1G SAE1 SAMD11 SAMD5 SARS2 SAXO5 SCAF1 SCAMP1 SCAPER SCARA5 SCCPDH SCD5 SCN8A SCNN1A SCPEP1 SDCCAG8 SEC11C SEC14L4 SEC23B
SELENBP1 SEMA3B SEMA3D SERF1B SERPINI1 SERTAD1 SERTAD3 SESN3 SFRP1 SFRP4 SFT2D3 SFTPC SGCA SGSM1 SH3BGRL SH3RF3 SHC2 SHTN1 SIM2 SLAIN1 SLC12A2 SLC12A4 SLC12A5 SLC16A4 SLC16A5
SLC16A7 SLC17A7 SLC19A3 SLC22A3 SLC22A31 SLC23A1 SLC25A15 SLC25A25 SLC25A27 SLC25A43 SLC26A11 SLC27A2 SLC27A5 SLC27A6 SLC29A2 SLC30A3 SLC30A5 SLC35F3 SLC35F6 SLC38A1 SLC40A1 SLC47A1 SLC49A4 SLC4A11 SLC4A8
SLC66A3 SLC68A1 SLC6A15 SLC6A16 SLC6A17 SLC6A9 SLC7A2 SLC9B2 SLCO1B3 SLIT3 SLITRK5 SLPI SLX9 SMAD6 SMIM15 SMIM19 SMYD3 SNCAIP SNORC SNRPB2 SNX2 SNX5 SOCS5 SOX12 SOX13
SOX18 SOX2 SOX8 SOX9 SPAM1 SPATA18 SPATA20 SPATS2 SPDEF SPEG SPG21 SPIRE2 SPRED3 SPSB2 SPTBN4 SPTSSA SRC SRCIN1 SREBF1 SRPX2 SSNA1 SSTR5 ST20-MTHFS ST6GAL2 ST8SIA4
STAG2 STAG3 STK32B STMN3 STOM STRA6 STRBP STX5 STXBP1 SUCLG1 SULF2 SULT2B1 SUSD2 SYNDIG1 SYNGR3 SYT1 SYT17 SYT6 TACC2 TACR1 TAF9 TAFA5 TBC1D15 TBC1D8 TBCB
TBX18 TC2N TCEAL9 TCF12 TCIM TCP11L1 TDP2 TDRD3 TDRP TEAD2 TENT2 TENT5B TESC TFCP2 TFCP2L1 TGFBR3 THADA THEM6 THSD4 TIMM10B TIMM50 TJP3 TKFC TLE2 TM4SF4
TMBIM4 TMC6 TMCC1 TMCO6 TMEM135 TMEM144 TMEM147 TMEM151A TMEM156 TMEM164 TMEM167A TMEM18 TMEM184A TMEM216 TMEM230 TMEM37 TMEM38B TMEM59L TMEM97 TMOD3 TMTC2 TMX4 TNPO1 TNS2 TNS4
TOM1L1 TOP1 TOR3A TOR4A TOX2 TOX3 TP53I11 TP53I3 TP53INP1 TP53INP2 TP53TG3F TPM2 TPPP TRAM1 TRERF1 TRIM11 TRIM32 TRIM47 TRIM67 TRIM7 TRPM4 TSEN54 TSLIG3C TSPAN14 TSPAN6
TSPAN7 TSPAN8 TSSC4 TTC13 TUB TUBB4A TUBGCP2 TVP23C-CDRT4 TWIST1 TWIST2 TXN2 U2AF1L4 UBA2 UBE2A UBE2Q2 UBL4A UCK1 UCP2 UGP2 UGT1A7 UGT1A9 UNC13A UNC13B UNC13D UNC93B1
UPF3A UPK1A UPK1B UPK3B UQCRC2 UQCRFS1 URI1 USB1 USP39 UTF1 UTP14A VAMP2 VANGL2 VASH2 VEZT VGF VGLL3 VMO1 VPS35L VWA1 VWA8 WDR41 WDR45 WDR49 WDR72
WHRN WIPF1 WNK2 WNT9A WWOX XPR1 YAF2 YBEY YEATS4 YIPF4 ZBTB25 ZDHHC13 ZDHHC24 ZDHHC4 ZFAND2A ZFAND6 ZFP14 ZFP36 ZFPM1 ZMAT3 ZNF114 ZNF185 ZNF219 ZNF25 ZNF277
ZNF280A ZNF280C ZNF385A ZNF428 ZNF467 ZNF511 ZNF513 ZNF532 ZNF711 ZNF853 ZNRD2 ZP3

Down-regulated or lower (1127):
HLA-A, SDC3, LOX, LRIG1, ZNF585A, FNDC4, SEC61A2, SYNCRIP, PEG10, ZBTB18, GEMIN2, FZD7, RTP4, AMMECR1, DSC3, TERF1, MAP3K1, SLFN13, TRIM9, ZHX3, RAD51, WSB1, PKNOX1, ARHGDIB, MCC,
ZNF266, DOT1L, DDX3Y, PHKA2, CLMP, PTGER2, PIGK, PPP3CA, BGN, HOXD11, ST8SIA2, TNF, TLE4, VCPIP1, SLC66A2, SLC37A3, CDCA8, PIEZO1, PMAIP1, MASTL, WBP1L, PFDN6, NNT, HGD, VAV2,
ZNF433, PPIF, PAPPA2, LRRC17, MIURF, INTS3, SPTAN1, SEPHS1, ZXDB, DHX16, SOD3, TXNIP, L1CAM, OR2A1, TYK2, SLC44A2, PFKFB4, SVIL, YTHDF3, PITHD1, GPR160, PRSS53, RCHY1, PLPP6, GLOD4,
MTFR2, SLC25A24, GLT8D1, PTGFRN, ARFGEF2, PJA1, APBB2, B4GALT7, MTRFR, UBP1, PDCD10, POU5F1, COL8A1, FJX1, NADK2, IFT25, SEC22B, ADARB1, P2RX7, MTO1, IVD, RPL7L1, IGSF3, ZNF740, AK4,
TMOD4, PGM2, GSTT2, ABCA2, FCHSD1, CNIH3, CCM2L, OSBPL10, HMGB1, SAMD10, SNX21, TMEM106A, SLC12A8, WDR6, ENPP2, ANKS1A, RBM5, EVI2A, B3GALNT1, AMOT, PLEC, RBPJ, HMGN1, PGM3, KAZN,
CTAGE8, DENND2A, GPA33, NCF2, CASP1, CWC25, EGF, RPS6KA5, C10orf95, IFI6, GPBP1L1, ENPP1, PTPRF, EXOSC10, TRAPPC4, PTPRD, TTI1, TIMM21, GPR173, RRAD, EXT1, CCM2, GCDH, TFIP11, AP5Z1,
ITGA4, COL13A1, BTN3A3, MICAL2, PPP1R8, SKAP2, DOP1B, KIF18B, CTBP2, ELF2, MTCL1, PSMC1, ZEB2, SARDH, PCDH7, PRKRIP1, MACF1, TMEM43, PLXDC2, ZNF197, DAPK1, EFR3A, TMSB15C, HPS3, ADD1,
RAPH1, P2RY2, ABLIM3, ALPK1, ACOX3, NOTCH2, MOV10, ETS1, APOL3, ABI3, AFF3, WDR1, CNN3, MYOM3, COL6A1, HDAC1, GYPC, TLNRD1, ARID1A, ZNF202, TRAM2, MRS2, SRRD, MIEF2, CHMP1A,
IL17RA, MTAP, GAK, QKI, AP1G1, UBE4B, SLC38A2, KIF7, ACTBL2, TCF7, CFH, ZNF365, PRC1, MAD1L1, MYL9, TTLL3, OTULIN, NRAS, GAS2L1, TRNAU1AP, SIN3B, ADAM10, UMPS, U2AF1, NUDCD1,
WDR5, WDR27, GPR55, ANKRD33B, DBH, DPEP3, SLC8A1, CCNF, C12orf75, WDR91, SNAPC1, DIXDC1, TACC3, ANKRD50, FAM219A, CHST14, TENT5A, DHDDS, MYO3A, HLX, VIRMA, STING1, TRIM38, MGAT5, DKK3,
ZNF445, WEE1, TENM4, SLC25A36, FSTL1, PDGFB, SCARF2, RNF19A, FUT7, RGPD5, KRT79, EVA1A, STAM, SSBP3, SNX16, IFNAR2, EPG5, PIF1, NMT2, ARHGAP22, CITED2, TBC1D16, SNX10, ADORA1, PIP4K2A,
LPIN2, COL27A1, ADAMTS16, MYH10, PLCG1, RASAL2, TNFRSF14, GTSE1, IFI16, NCAPG2, ZNF816, ZNF608, GATD1, SLC39A8, PTGFR, MAGI1, CFAP53, FKBP14, GLO1, DSE, LCNL1, SIRAL2, CCBE1, NUP155, MLLT6,
LRP12, PIK3R1, METTL13, TGFB1I1, CENPO, CAGE1, OSBPL6, TBC1D9B, DNMT3B, SIM1, BICRAL, EVC, LAP3, NCAPH2, OXSR1, URGCP, COQ3, PLEKHF2, TGFBR2, SMAD4, SSPN, ARHGEF17, NPRL2, OGFRL1, APOL1,
PLXNA1, IL1R1, SRRM1, KRT19, TBX15, KDM2B, BUB1B, POMT1, DYSF, POC1A, CCDC183, FGFR2, SLC19A1, ACTL6A, TEK, MRTO4, NHLRC3, RNF24, FBXO34, TUT1, CTNNAL1, MYH9, E2F3, PYROXD2, ZFYVE26,
ZC3HC1, TIMM44, SPANXD, CCRL2, PPP1R16A, PRUNE2, SEMA6D, GOLGA3, CNOT1, TRPS1, RTL6, UBA7, MEPCE, SLC15A3, DKC1, DAB2, IL18BP, SHARPIN, VCP, HGS, APBB1IP, UBE3C, CAVIN3, SV2A, HIPK1,
ZBTB47, FBXL7, SDC2, ARRDC4, SORCS2, TRABD2A, COL6A3, RPS6KA2, TOMM34, PTCH1, RFX8, NOTCH2NLR, GTF2H5, ZNF391, PIK3CB, NIF3L1, GTPBP2, LIN54, GLYATL1, HOXC11, KCNIP1, DPH2, CDCA3, FHL2, RAB27A,
ZNF329, GSTT2B, UGT1A8, FAM13A, BAALC, EP300, TLN1, MAGEC2, NFIB, MAGEA12, NAV2, KIFC1, ARPC5L, AJUBA, CDYL2, MXRA5, ERAP2, CNTROB, SLFN11, SRD5A1, CYB561, GRIK5, MYOCOS, STAT2, SYTL2,
EXOSC6, HPS4, STK40, DEXI, ZNF22, INAFM2, MAP3K5, BRINP1, POGLUT3, HOXD10, MRPL39, IGDCC4, PLEKHO1, EHD4, PANX1, B4GALNT2, HLA-C, SLCO2A1, KIF4A, DYRK3, PSMB8, HOXA13, ZMIZ2, CHST3, TJP2,
TSPYL1, IFIT1, SPANXA2, H2AX, PDCD4, NFYA, TMEM273, TRIB2, BCAT1, ZBED4, SHCBP1, POLR1B, COL7A1, MYBL2, EIF3B, ADAM12, ZBTB12, THOP1, GLIS1, SLTM, RGS20, KDM1B, PHLDB1, CNN2, GLIPR2,
ALDH1L2, UBE2J1, ZNF699, LMNB1, NOTCH2NLB, ZNF827, WDR18, ICAM3, UBE2L3, MAML2, C2CD2, ABCF1, ADPRS, PXDN, FBH1, CLTCL1, ZNF687, ILF2, ASMTL, LPCAT1, PLAC8, G0S2, L3MBTL1, RIC8A, GOLGA8F,
GSDMD, EFEMP2, NPHP4, PDGFC, SPOCK1, ILK, TWSG1, F3, SLAIN2, STK10, MYH13, CHD8, PPP1R35, ZNF160, GRIK4, EMC1, ADSL, SHISA9, DYNC1LI2, PRDM8, PCGF3, TUBGCP6, TENT4A, IGFBP7, PLXNA3,
TSLP, NLGN2, MACROH2A1, ZZZ3, LONP1, ABCA1, XPO6, SRP54, ARHGEF6, HLA-F, GRIN2A, ZNF76, C9orf40, MOB3A, SORBS1, NUP153, EIF4G1, ABI3BP, MAPK1, TRPC4, PAFAH1B1, DUSP15, FHIP1B, PRDX2, KANK1,
SMTN, PTX3, DCAF6, AKAP8L, E4F1, GNG11, CCNB1, NT5E, ZNF276, TMEM140, ZNF304, CATSPER1, GALNT3, CCNJ, CDCA2, IGFN1, ESPL1, FAM193A, PPARA, MTG2, ZFTA, RAD54L, HNRNPUL2, CHKB, EPHB1,
CDIP1, UCN2, ZSCAN20, MROH1, VCAM1, CENPT, SALL1, C14orf119, NR1D2, GTPBP3, NCBP3, RCAN1, GLS2, ARID5B, RBBP4, CSF2, UTY, E2F8, SLC25A32, RBM17, KIF13A, CEP250, CLDN1, RSBN1, DOK7,
TRABD, CDH2, ZCCHC24, EIF1AY, DDX56, CDC42BPB, MDC1, SLC16A1, MDFIC, COPZ2, GOLGA8G, CCDC88C, THRAP3, G3BP1, PWWP2A, SIX1, ARFRP1, MRPL15, PTPRE, ZNF700, UBXN11, PCDH18, CTDSPL2, TSHZ1, DBR1,
CPNE3, ARMC1, TNNC1, TBL1XR1, AGPAT3, THOC7, FYN, MMP14, P2RY6, NECTIN1, TCFL5, EPHA4, PRICKLE1, NF2, FOXC2, SPAG5, HEG1, CCL28, BNC1, AHNAK, MYLK, CLSTN1, CASP4, RAB11FIP3, DHX58,
TUSC1, PCDHGC3, LIPC, ZNF175, SYDE1, NBPF26, NBPF14, DLC1, RUNX2, FBN1, WDR3, DGCR2, MMP19, CLEC1B, SIRPB1, AFDN, MLLT1, TRIM55, SIN3A, ETV6, HAS3, IFI44, TUBA1C, PAX8, GNG2,
PID1, MRPL13, SLC13A3, PEX26, NLGN4Y, TENM2, IL1RAP, LPXN, GPAM, PARP2, NSD2, ANTXR2, ACOT9, NECAB1, TNRC18, SH3RF2, TRIM25, TPMT, INPP5B, MAMDC2, COL9A2, RNF128, NFIX, SHROOM3, APCDD1L,
TNFRSF11B, PTGDS, DCAF15, ANXA6, ENPEP, PLK1, WDR24, DNAJC15, KCNIP3, HCFC1, MMP16, H2BC9, UGT1A10, TAF11, PARP11, RAD21, CASP10, EDIL3, SLC17A9, NDC80, BNC2, ZFHX4, ACTN1, HS6ST2, SLC4A4,
ARID5A, CCDC74B, CCND1, MFAP1, TCTN2, INHBA, SECISBP2L, LIMA1, DIP2C, ARHGEF37, PAX6, BEND7, AKAP8, WFS1, NDN, NDST1, SPHK1, NAV1, LOXL1, CDCP1, CSAG1, B3GNT5, GPT2, AMOTL2, ZBED1,
ZSCAN18, FGD4, CENPL, TRAF3, CEP85, SPIDR, NKIRAS1, CDK19, ZNF696, TWNK, CORO2B, MTDH, ROBO4, ATP6V1C1, JMJD7-PLA2G4B, FZD6, ZNF706, TP73, SGSM3, RAVER1, GPANK1, TOX, SRMS, PIP4K2B, GPSM2,
ADGRL2, ZC3H7B, HAUS8, SUGP1, EGFR, DEPDC1, AKNA, ANKRD17, MAP3K6, CACNA2D3, CFAP410, NECAP2, AURKA, UGGT1, UROD, IGF2BP2, GNG12, GJB2, MAPRE2, HSDL1, RNF4, OBSL1, RIC1, SMARCC1, MTRR,
TGIF2, MGAT4B, PIAS2, BRD9, CCNA1, NUSAP1, GTF2E1, C1QTNF1, NCEH1, CNRIP1, E2F7, FAM20C, CAMK4, ASXL1, GLYATL2, ZSCAN23, BAHD1, ARSJ, GIGYF1, EIF5A2, NT5DC2, TMEM63A, BTBD7, BPNT2, SCG5,
AMZ1, CXXC1, HERC5, EDC4, ZNF44, SLC25A37, MOXD1, FUT4, PSMD2, DAAM2, POLR2B, LATS1, OGG1, IQGAP3, HLA-DPA1, MFN2, DMAP1, POLR3A, SAA4, PIAS4, TSFM, XKR9, FOXRED1, SIPA1L1, WDR70,
ZNF275, TRMU, MOCS1, TOR1B, ZMYM3, CD47, SGK3, AOX1, ZNF256, EFNB1, PDIK1L, TBC1D3I, MCTP2, FGF5, PXK, TMEM154, TSPAN2, ITGAV, CDC20, MFNG, MYO9B, PLOD2, SATB1, LRRN4, NBPF8,
CD177, TOP3A, ZNF451, SAMTOR, MLLT10, NCAM1, HSPA13, RHEX, SRGAP2B, BEND5, CRMP1, DDO, CDH13, KHSRP, CANT1, SERPINB7, CD274, C1orf52, CDKL5, ADAMTSL1, IRS1, GRAP2, RERE, SMIM10, PDE10A,
FRMD4A, CRISPLD2, PLEKHA6, TOX4, TPST1, DNAJB6, GATAD2A, CDK1, TAF1C, ADD3, MTCL2, TSR1, GALE, LIMK2, CAP1, TBC1D3D, GMNN, PTPRG, DPY19L4, IL36G, THNSL1, FMNL3, FAM171A1, ZCCHC14, MEX3D,
FABP5, HCK, UNC5B, MAMDC4, ITIH5, SLCO4A1, SPATC1L, DCAF13, RMI2, PPP1R9B, ATP6V1H, ELOVL6, CCNA2, WWC3, DCLRE1B, ANOS1, USP24, FBXO5, CALM1, ZBTB44, POMGNT1, ICAM5, HLA-B, SUN1, RNF26,
UXT, KCTD4, APOBEC3G, CCDC80, DGKD, AFAP1L1, HAS2, NUS1, NLRP1, HOXD9, NTNG2, ZNF548, MID2, BLTP3A, UGT8, CPED1, FLNC, SMARCA4, ADAR, TNFRSF13C, TEX46, POFUT1, SLC16A2, ATP2B4, CNTN6,
SLITRK2, NFE2L3, CNDP2, ZFY, ERAP1, NMU, ABCF3, DUSP14, CASK, DENND2B, TAGLN3, SYT8, RFTN1, HOMER2, GCNT1, COPS5, GNA12, ZNF550, SRP9, CCNY, ADAMTSL3, FBXO39, STRIP2, ARHGEF35, CACNA2D4,
ATAD3A, GNG10, PIGA, OXCT1, IFIT2, TENM3, ADAMTS5, MCAM, PNRC2, CLIC4, OSBPL9, IGF2R, RAB7B, LARP4B, MED23, ATF7IP, BIN3, ATAD3B, CDK18, LRRC61, ENG, DPP4, ATL3, CAV1, DENND3,
TICRR, SIRT5, TNFRSF9, MCM7, MYORG, MIS18A, PRIMA1, EMP2, JPH2, STYX, HMOX2, TPBG, KCTD14, RANGAP1, NBPF19, IL15RA, NBPF10, CELSR1, RABGEF1, ZNF420, HMGXB4, TRIO, HOXD1, PARP10, UBR5,
AK5, ARHGEF40, LMNB2, CX3CL1, CACTIN, ADAMTS12, SLC5A3, OXSM, PSMB9, DLGAP5, CDH11, PRR5L, NYNRIN, UBE2W, EDEM1, ZNF106, SFI1, ADAMTS3, USP32, FRMD6, STIL, NCAPD3, SLC38A5, H2AZ1, GAR1,
TRRAP, GLI3, IPO13, DHODH, TNFSF10, RIN3, SEC14L6, ATG7, SMAP2, TMEM178B, EPB41L2, PRRC2A, GPR176, RELN, PNMA1, CP, VPS52, PITRM1, ATP10D, JUN, CHCHD7, NAGA, KIAA1217, UAP1, DPYSL3,
FOXP1, DGKB, CCDC197, MIOX, DPF3, LYN, CXCL5, CHST15, SHC3, SNTB1, MINAR1, APOL2, PPP2R3B, CAV2, STARD13, GTPBP6, ADCY7, RBSN, CNTNAP1, VEPH1, LZTS1, AFF4, KNSTRN, NLRC5, MAN1A1,
MAGEA3, ACSL5

Gene set: GSE146982 7 V 1 METFORMIN HUMAN
Study: GSE146982
